LJP005 HCC515 24H-CP466722-10
Homo sapiens, Enrichr library LINCS L1000 Chem Pert

Set type: genes differentially expressed after treatment with a drug or compound
Resource: https://clue.io/

Up-regulated or higher (90):
AARS1, AKAP13, ARHGEF2, ASNS, ATF3, ATF4, CAPRIN2, CARS1, CDC42EP3, CEBPG, CHAC1, CLC, CPA3, CSTA, CTH, CTSB, DDIT3, EAF2, EDEM1, EIF4EBP1, EIF5A, ERP29, FN1, FOLR1, FTH1,
GADD45A, GARS1, GPATCH8, GRB10, GUSBP11, H1-0, HERPUD1, HLA-DMA, HLA-DPA1, HLA-DPB1, HLA-DRA, HYOU1, IDS, IER5, IFRD1, IGKC, IGKV1-5, IGKV4-1, IGLJ3, JCHAIN, MAFF, MAP1B, MAP1LC3B, MARS1, MGLL,
MKNK2, N4BP2L1, NEAT1, NFE2L1, NR1H2, NT5E, OAZ1, PCK2, PLAC8, PLD3, PLXNB2, PPP1R15A, PPP3CA, PRG2, PTX3, PYCR1, RABAC1, RPS4Y1, RTN1, SARS1, SAT1, SEC14L1, SERPINB2, SLC3A2, SLC7A1,
SLC7A11, SMIM7, SNHG32, SPINK2, SPRR3, STMN2, SYBU, SYT1, TPBG, TSC22D3, TTC17, UFM1, USP6NL, WARS1, ZNF91

Down-regulated or lower (76):
HACD3, EDNRB, PLAU, QPRT, CKB, TFPI2, KIF20A, LGALS3BP, HSPA2, VDAC1, RRM2, PLCB3, TXNDC9, FAM162A, PITPNC1, PGK1, SPON1, PLOD2, FAT1, ITGB5, IKZF1, SOX4, UGT2B28, TYMS, PAPSS2,
CENPU, LGR5, CSRP2, LAPTM4B, TIMP3, MARCKSL1, CFI, TK1, PGAM1, CREM, CDKN2C, HMGCS2, SCARB1, CCL2, RGS1, IMPA2, CD24, TFF1, PCNA, COL11A1, MCM6, RBPMS, SGK1, EGLN3, QPCT,
FGFR3, TSPAN6, SNX10, CDH3, GOLM1, CDKN2A, TOX3, ABCC4, CXCL5, ZWINT, IFIT1, ALDH1A3, OLFM4, SLC25A13, PDZK1, MX2, PRSS23, PCLAF, AKAP12, TMEM97, PKM, NUSAP1, FGFR4, CP, CCND3,
UCP2
